# CRCGN016_MCF10A.TP53.M_24H:A13

Organism: Homo sapiens
Source: Harmonizome dataset Carcinogenome Chemical Perturbation Carcinogenicity Signatures
Set type: small molecule perturbation
Association: gene-small molecule perturbation associations by differential expression of gene following small molecule perturbation
Measurement: gene expression by L1000 assay

2,2',4,4',5,5'-hexachloro-1,1'-biphenyl 98.52 um perturbation at 24 h in MCF10A.TP53.M (Carcinogenome)

Increased expression (9):
- SPAG4 (sperm associated antigen 4)
- GADD45A (growth arrest and DNA damage inducible alpha)
- INTS3 (integrator complex subunit 3)
- SLC25A13 (solute carrier family 25 member 13)
- ACAA1 (acetyl-CoA acyltransferase 1)
- CHAC1 (ChaC glutathione specific gamma-glutamylcyclotransferase 1)
- HMOX1 (heme oxygenase 1)
- PPP2R5E (protein phosphatase 2 regulatory subunit B'epsilon)
- CETN3 (centrin 3)

Decreased expression (15):
HOXA5, CHMP4B, KRT14, PUF60, PPP2R3C, PGAM4, CBR3, PCNA, KCNK1, LYPLA1, UBE3C, STXBP2, LYPLA1-TCEA1, VDAC1, DNAAF11
